Organism: Homo sapiens
Source: DSigDB
Evidence: expression signature from Connectivity Map microarrays

Up in MCF7 cells (24):
- EIF5B (eukaryotic translation initiation factor 5B)
- NUCKS1 (nuclear casein kinase and cyclin dependent kinase substrate 1)
- SLC39A8 (solute carrier family 39 member 8)
- PAWR (pro-apoptotic WT1 regulator)
- EEF1D (eukaryotic translation elongation factor 1 delta)
- RPLP2 (ribosomal protein lateral stalk subunit P2)
- ATP6V0E1 (ATPase H+ transporting V0 subunit e1)
- TCF3 (transcription factor 3)
- RPAIN (RPA interacting protein)
- RPL37A (ribosomal protein L37a)
- PMCH (pro-melanin concentrating hormone)
- RAB2A (RAB2A, member RAS oncogene family)
- SNRPE (small nuclear ribonucleoprotein polypeptide E)
- RHEB (Ras homolog, mTORC1 binding)
- ANKRD12 (ankyrin repeat domain 12)
- RPS11 (ribosomal protein S11)
- EEF1E1 (eukaryotic translation elongation factor 1 epsilon 1)
- ENO1 (enolase 1)
- PGK1 (phosphoglycerate kinase 1)
- PTENP1 (phosphatase and tensin homolog pseudogene 1)
- VDAC3 (voltage dependent anion channel 3)
- TXN (thioredoxin)
- RPL14 (ribosomal protein L14)
- HSP90B1 (heat shock protein 90 beta family member 1)

Down in PC3 cells (1):
- APP (amyloid beta precursor protein)

Up in PC3 cells (3):
- GUSBP3 (GUSB pseudogene 3)
- GUSBP9 (GUSB pseudogene 9)
- LOC100653061

Compound: ifosfamide
